Organism: Homo sapiens
Source: Enrichr library RummaGEO DrugPerturbations 2025
Set type: genes differentially expressed after treatment with a drug or compound
Resource: https://rummageo.com/

Up-regulated or higher (856):
ABCB1, ABCE1, ABCG2, ABHD17C, ACAA2, ACADM, ACTR3, ADD2, ADGRE5, ADGRG6, ADNP2, ADSS2, AGTRAP, AHDC1, AIF1L, AKAP8L, ALG3, ALG8, ALPK3, AMZ2, ANKRD29, ANKS1A, ANXA11, AP3M1, AP3S1,
APBB1, APPL1, ARAF, ARCN1, ARF4, ARHGAP40, ARHGEF16, ARHGEF2, ARHGEF28, ARHGEF5, ARID3A, ARID5B, ARL6IP5, ARPC2, ASAP2, ATAD3B, ATP11C, ATP1B3, ATP5F1A, ATP5PF, ATP6V1C1, ATP6V1G1, ATP6V1H, ATP8B2, ATXN1,
AURKA, B2M, BACH2, BAG1, BAG2, BAG3, BARX2, BASP1, BATF3, BCCIP, BEND4, BEX2, BEX4, BKGD, BMF, BNC2, BNIP2, BTBD3, BUB1, BUB3, C11orf58, C17orf58, C19orf12, C1GALT1C1, C6orf132,
CA2, CA8, CABLES1, CACYBP, CAMLG, CAMSAP1, CAMTA1, CANX, CAPRIN1, CAPZA2, CASP3, CASP7, CASP8, CAV1, CBR1, CBR3, CBR4, CBX3, CC2D1A, CC2D2A, CCDC120, CCDC125, CCDC50, CCDC69, CCDC86,
CCNB1, CCT4, CCT5, CCT8, CCZ1B, CD24, CD2AP, CD55, CD9, CDC123, CDC20, CDH12, CDKAL1, CDKL2, CDR2, CDS2, CDX2, CELSR3, CENPH, CENPI, CEP15, CEP44, CEP55, CFAP20DC, CHAF1B,
CHML, CHMP1B, CHRAC1, CHST12, CIP2A, CLCN6, CLINT1, CLN3, CLPX, CLTA, CMTM6, CNOT1, CNTLN, COA6, COA7, COBL, COIL, COMMD9, COPB2, COPS2, CPPED1, CPSF3, CREB5, CRLF3, CSE1L,
CSNK2A2, CTBP2, CTDSP2, CTIF, CTNNA1, CTNNAL1, CTNNBIP1, CTSA, CTXN2, CUL3, CYB5B, DACH1, DAPK1, DARS1, DAXX, DBNDD2, DBR1, DCAF12, DCAF13, DCAF16, DCDC2, DCPH1, DDX56, DEDD, DEDD2,
DEK, DENND1B, DENND4A, DHFR, DHRS3, DHX40, DIAPH1, DIPK1B, DIS3, DLG1, DLX2, DONSON, DPEP2, DPYSL4, DSC3, DSCC1, DSG2, DSN1, DSTN, DTNA, DUSP22, DUSP3, DUSP5, DUSP8, DUT,
DYM, DYNC1I2, DYNC1LI1, DYNLT3, E2F5, EBNA1BP2, ECD, ECT2, EDA, EDIL3, EEF1E1, EFR3A, EID1, EIF2A, EIF4E, EIF4E3, ELAVL1, ELF4, ELL3, ELOF1, ELOVL5, ENC1, ENKD1, ENOX1, EPAS1,
EPCAM, EPHA2, EPHA3, EPHA7, EPM2AIP1, ERBIN, ERC2, ERCC6L2, ERICH5, ESCO1, ETS2, ETV1, EXOC6, EXOSC10, EXOSC4, EYA4, FAIM, FAM171A1, FAM184A, FAM219A, FAXDC2, FBXL19, FBXO28, FBXO3, FBXO9,
FGFRL1, FHOD1, FILIP1, FIRRM, FNIP2, FOXB1, FOXF2, FOXO4, FOXP2, FRAT2, FRMD4B, FUCA2, FZD6, GALNT3, GAPVD1, GART, GBA1, GCFC2, GDF15, GDI2, GDPD1, GEMIN8, GFI1, GGH, GHITM,
GJB7, GK, GLRX3, GMPS, GNA13, GNAI1, GNAI3, GNB4, GNL1, GOLPH3, GPD2, GPM6B, GPR176, GPRIN1, GPRIN3, GPSM1, GPSM2, GRAMD1A, GRSF1, GSE1, GSK3A, GSPT1, GTF2A2, GUCY1B1, GUF1,
GULP1, H1-2, HAUS1, HBP1, HBS1L, HDAC11, HDAC2, HDAC5, HDDC2, HDGF, HERC4, HERC5, HEXB, HIVEP1, HMCES, HMGB1, HMGN4, HNRNPD, HNRNPDL, HNRNPF, HNRNPH2, HNRNPK, HNRNPLL, HOOK1, HPGD,
HPRT1, HS1BP3, HS6ST2, HSD17B7, HSP90AB1, HSPA4, HSPE1, HSPH1, HYLS1, IER3, IFIH1, IFIT1, IFIT5, IFNLR1, IGF2BP2, INTS13, INTS14, INTS8, IPO11, IQCB1, ITGB1BP1, ITM2C, ITPKC, ITPRID2, JAZF1,
JMJD6, JPH3, KAT5, KATNA1, KATNAL1, KBTBD4, KDM5B, KDSR, KIF16B, KIF20B, KIF5C, KLF13, KLHL13, KLHL23, KLHL41, KNSTRN, KPNA4, KPNB1, KRT18, KRT19, KSR1, LBR, LEPROT, LGR4, LHFPL2,
LHX4, LIMA1, LIN28B, LMAN1, LMBRD1, LMNA, LMX1B, LONP1, LPAR1, LRCH2, LRP12, LRP2, LRRC34, LRRC59, LRRFIP1, LTN1, LXN, LYN, LYSMD1, MAFG, MAGEF1, MALT1, MAML3, MAOA, MAP2K6,
MAP3K5, MAP7, MAPRE1, MARCKSL1, MARK4, MAT2B, MBOAT2, MBTPS2, MCM6, MCTP2, MDH1, MECOM, MED10, MEIOC, MELK, MEX3C, MFF, MFSD6, MICU2, MIMS1, MLH1, MLKL, MMADHC, MMP1, MMUT,
MORF4L1, MORF4L2, MPC2, MPP7, MPZ, MPZL2, MRFAP1, MRPL3, MSH2, MSL1, MSL3, MTDH, MTFR1L, MTRF1, MTRF1L, MTSS2, MUSK, MYBL2, MYEF2, NAA15, NAA16, NAA50, NAMPT, NBR1, NCOA2,
NDST1, NDUFA8, NDUFAB1, NDUFB5, NEDD4L, NKIRAS1, NKX6-1, NPRL3, NR2F1, NR2F6, NR3C1, NR3C2, NR5A2, NRG4, NRP1, NSDHL, NUAK1, NUBP2, NUDT5, NXPE3, OAS3, OAT, OCLN, OGFR, ORAI2,
OSTM1, OTUB2, P2RX5, PACSIN3, PAIP2, PALLD, PALS2, PANK4, PARP14, PARP9, PAX6, PBRM1, PBX1, PCDHA10, PCDHB16, PCGF3, PCMT1, PDCD4, PDCL3, PDE3B, PDE5A, PDGFC, PDK2, PDLIM1, PDS5A,
PDXDC1, PELO, PERP, PFDN1, PGAP4, PGR, PGRMC1, PHF13, PHF19, PHF8, PHLDB2, PHLPP1, PHTF1, PIBF1, PICALM, PIGN, PIK3C3, PJA1, PKIB, PLCL2, PLEKHG2, PLP2, PLS1, PLSCR1, PM20D2,
PMP22, PNRC1, PPA1, PPID, PPIP5K2, PPM1G, PPP1R9B, PPP2CA, PPP2R2C, PPP4R1, PPP6C, PRC1, PRDM15, PRDX4, PREB, PRELID1, PRIMPOL, PRKCD, PRKCH, PRKD3, PRPF38B, PRPS2, PRR11, PRR14, PRR7,
PRRG1, PRSS12, PRSS23, PRXL2C, PSMC3, PSMD11, PSMD12, PSMD6, PSMG1, PTCH1, PTPN3, PTRH2, PTS, PTTG1, PTTG1IP, PUDP, PWWP2B, PXDC1, QPCT, QRICH1, QTMAN, RAB11A, RAB27B, RABGGTB, RABL3,
RAD18, RAD23B, RAD50, RADX, RAI1, RAI14, RALB, RAPGEF5, RARA, RARB, RASGRF1, RASGRF2, RB1, RBM15B, RBM47, RBM7, RBMX, RBP7, RCAN1, RFC3, RFC4, RFK, RGL2, RGPD1, RHEB,
RHOBTB3, RIPK2, RNASEH2B, RNF122, RNF13, RNF145, RNF44, RNF8, RPF2, RPN1, RPRD1A, RPRM, RRAGD, RRM2, RSL1D1, RTKN, RTL8C, RTN4, RTTN, S1PR1, SAFB, SALL3, SAMD9, SASH1, SATB1,
SAYSD1, SCAMP1, SCD5, SCGB1D1, SCML2, SCRN1, SDC4, SDHD, SEC23B, SEMA3A, SEMA3C, SENP2, SEPHS1, SEPHS2, SERPINB1, SERTAD4, SF3B1, SFXN1, SFXN4, SGCE, SGK3, SGMS2, SGPP2, SH3D19, SH3RF3,
SHB, SHISA5, SHLD2, SHLD3, SHROOM3, SHTN1, SIM1, SKA2, SLAIN2, SLC16A2, SLC17A5, SLC1A1, SLC25A12, SLC25A4, SLC2A12, SLC35E2B, SLC39A10, SLC39A6, SLC39A7, SLC39A8, SLC41A3, SLC46A3, SLC4A7, SLC7A6, SLITRK5,
SLK, SLTM, SMAD2, SMAD6, SMAP1, SMARCA1, SMARCAL1, SMC3, SMIM44, SNX2, SNX3, SNX4, SOAT2, SOCS5, SOD1, SORBS2, SOX12, SP2, SP4, SPART, SPATS2L, SPC25, SPCS2, SPG21, SPINDOC,
SPRED2, SPRTN, SRC, SRXN1, SSBP2, SSH3, SSR3, SSU72, ST6GAL1, STAG2, STMND1, STOM, STRN, SUCLA2, SUMO2, SUPT20H, SUZ12, SVBP, SWAP70, SWT1, SYK, SYNE1, TACC3, TADA3, TAF5,
TANC2, TBC1D1, TBC1D22B, TBC1D4, TCEA1, TCEAL1, TCEAL8, TCF19, TCF7, TCF7L1, TCF7L2, TCOF1, TCP1, TDRD7, TENT5A, TES, TEX10, TEX15, TEX264, TFAP2A, TFE3, TFEB, TFRC, TGFBR3, TGIF2,
THAP1, THUMPD2, TIMM23, TIPIN, TLK2, TM9SF2, TMBIM1, TMEM123, TMEM185A, TMEM198, TMEM243, TMEM59, TMEM62, TNFRSF1A, TNIK, TOM1L1, TOPBP1, TOR1B, TOX4, TP53BP2, TP73, TPD52, TPD52L1, TPGS2, TPM4,
TPX2, TRAPPC8, TRIB2, TRIM38, TRIM69, TRIP10, TRIQK, TRMT10A, TRO, TRPC3, TSLIG3A, TTC39C, TUBGCP4, TXNL1, TXNL4A, U2AF1, UBA2, UBA3, UBE2D2, UBE2D3, UBE2E3, UBE2Q1, UBE3D, UBE4B, UBL4A,
UBQLN1, UBXN8, UFC1, UGDH, UGP2, UIMC1, UPRT, USP24, USP28, USP3, USP32, UTP18, UTP4, VAV2, VBP1, VDAC1, VDAC2, VDAC3, VEZF1, VPS26A, VPS35, WASHC2A, WASHC2C, WDR45, WDR48,
WDR76, WLS, WRNIP1, WWC2, WWP1, WWTR1, XPO1, YME1L1, YPEL3, YWHAQ, ZBTB16, ZBTB2, ZBTB7A, ZDHHC9, ZFP64, ZFP91, ZHX1, ZHX2, ZIK1, ZMYM2, ZNF100, ZNF143, ZNF43, ZNF608, ZNF671,
ZNF700, ZNF730, ZNF878, ZNF91, ZWILCH, ZYX

Down-regulated or lower (897):
AAAS AARS1 ABCA3 ABCC5 ABCD4 ABHD4 ABR ACACB ACAD10 ACADS ACADVL ACIN1 ACO2 ACOD1 ADAMTS17 ADAR ADIPOR2 ADM2 AFF2 AGK AGPAT5 AGRN AHCYL1 AHNAK2 AKAP10
AKR1A1 ALDH2 ALDH6A1 ALDH7A1 ALDH9A1 ALKBH5 AMACR ANKFY1 ANKMY1 ANKRD11 ANKRD40 ANKRD46 ANKRD52 AP3M2 APBB3 APOBEC3C AREL1 ARF3 ARFRP1 ARHGAP44 ARID1A ARL6IP1 ARMCX2 ASAH1 ASIC1
ASNS ATF3 ATF4 ATF5 ATF6 ATP1B2 ATP2B1 ATP5F1E ATP5MC2 ATP5MJ ATP6V1B2 ATPAF2 ATXN10 AURKB B9D1 BACE1 BACE2 BAG5 BCAT1 BCL7A BET1L BIN3 BLCAP BLTP3A BMS1
BRD1 BRD2 BRD9 BTG1 C10orf143 C15orf40 C1D C1QBP C2CD5 C6orf62 CABIN1 CALCB CALM1 CAMKK2 CAPN2 CARS1 CARS2 CBX5 CCAR2 CCDC25 CCDC57 CCNB1IP1 CCND2 CCNK CD99
CDC42BPB CDC42SE1 CDC45 CDCA2 CDCA4 CDCA7 CDH11 CDH15 CDH24 CDK16 CEBPG CELSR1 CEMIP2 CENPF CENPV CEP164 CERCAM CHAC1 CHAMP1 CHD3 CHD8 CHMP7 CHST3 CILK1 CIRBP
CLBA1 CLIP2 CLUH CNBP CNIH3 CNNM3 CNOT7 CNTN4 CNTROB COA1 COG2 COL14A1 COL2A1 COL4A1 COL6A1 COPS3 COPS7B COQ5 COQ6 CPNE7 CPSF4 CPT2 CRCP CRELD2 CRK
CRKL CS CSNK1E CSRNP2 CSRP2 CTDNEP1 CTPS1 CTSB CYB561D1 CYB5R1 CZIB DAAM1 DAG1 DAZAP2 DCAF10 DCAF4 DCAF8 DDN DDR2 DDTL DDX11 DDX24 DDX41 DDX42 DENND4B
DESI2 DGCR8 DHDDS DHRS4 DHX33 DKC1 DLST DMAP1 DNAJC6 DNAL1 DNAL4 DNMT1 DOCK5 DPH1 DRG2 DTL DTX3 DUS1L DYNC1H1 DYNLL1 DYNLL2 EBF4 EDC3 EEF1A1 EEF2K
EFEMP1 EFNB1 EFR3B EIF1 EIF2B1 EIF2B2 EIF2S3 EIF3L EIF4A1 EIF4A2 EIF4B EIF4EBP2 EIF4ENIF1 EIF5AL1 ELAC2 ELP3 EMC1 EME2 ENDOD1 ENO2 ENO3 ENOSF1 ENPEP ENPP2 ENTPD4
ENTPD5 EP400 EPRS1 ERH ERLIN1 ESCO2 ESYT1 EVL EWSR1 EXTL3 FAM120B FAM120C FAM219B FAM229A FAN1 FARP2 FBN2 FBXL7 FBXO10 FBXO33 FBXW8 FCGBP FDFT1 FEM1B FGF13
FGFBP1 FHIP2B FKBP10 FKBP11 FKRP FKTN FLAD1 FLCN FLII FLRT2 FN1 FOLH1 FOXO3 FOXO3B FOXRED2 FRAS1 FRS3 FSTL1 FXR2 FYCO1 G3BP1 GABARAP GADD45A GALP GAPDH
GARS1 GAS6 GATC GCN1 GEMIN4 GFRA1 GID4 GLG1 GLOD4 GLS2 GNPTAB GON4L GPAT4 GPATCH2L GPS2 GRM8 GSTP1 GSTT2B GSTZ1 GTF2H3 GXYLT1 GZF1 H1-0 H2AZ2 H3-3B
HDDC3 HEXD HEXIM1 HGH1 HGSNAT HMGB2 HMGCL HMGCS1 HMGN2 HMGXB4 HNRNPA1 HOXA13 HOXA6 HOXA9 HPS4 HSPA1A HSPA8 HSPA9 HYOU1 IARS1 IBA57 IFI16 IFI27L1 IFITM2 IFT140
IFT46 IFT56 IGFBP3 IL17RA INA ING1 INPP5B INTS10 IPO9 IQCN IRS4 ITGAE ITPR1 IVD JUN KAT14 KCNC3 KCTD17 KCTD20 KDM4A KHDRBS3 KICS2 KIF26B KLF10 KLHDC2
KLHL12 KLHL42 KMT2E L3MBTL1 L3MBTL2 LAMA5 LAMB1 LAMC1 LARGE1 LENG8 LFNG LGMN LIMK2 LLGL1 LRP6 LRRC37A3 LRRC8D LTB4R LTBP3 LY6G6F LYRM9 LZTR1 M6PR MAGED1 MAGOHB
MAN2C1 MAP3K12 MAP3K4 MAPK1 MAPK12 MAPKBP1 MARS1 MARVELD1 MAT2A MAX MBLAC2 MCPH1 MDP1 MED14 MED29 MED31 MEN1 METAP1 METTL16 METTL17 MGA MGST1 MIA3 MIMS2 MINK1
MIS12 MIURF MKS1 MLEC MMP16 MNMIP1 MOSPD1 MPDU1 MPRIP MRM3 MRNIP MSN MTA1 MTCL2 MTG2 MTHFD2 MTMR9 MTR MTRR MUTYH MXRA7 MYBBP1A MYD88 MYH10 MYH9
MYO10 MYO19 MYO1E MYOM2 NACA NALCN NCBP3 NCKAP5 NCOA3 NCOR1 NDEL1 NDRG1 NDST2 NDUFB1 NDUFV1 NECAP1 NEDD8 NEFL NEFM NEIL2 NEK9 NELL1 NEURL4 NFYA NHLRC2
NHSL1 NID2 NIPAL3 NIPSNAP1 NLGN2 NLRP4 NME4 NNT NOAZFP NOM1 NOP56 NOTCH1 NPTXR NRBP1 NSUN4 NT5DC3 NTN1 NUCKS1 NUP205 NUP210 NUP50 NUP88 NXF1 NXN NXPH4
OGA OSBPL7 OSGEP OTX2 OXCT1 P3H3 PABPC4 PAFAH1B1 PAPLN PAQR6 PARP1 PARP6 PARVB PBK PCBD2 PCBP2 PCCB PCDH17 PCID2 PCK2 PCLO PCM1 PCNX2 PCNX3 PCNX4
PCP4L1 PCSK6 PCYOX1L PDCD11 PDGFRL PDPR PEG10 PELP1 PEMT PEX11B PEX26 PFAS PFDN5 PGBD1 PGGHG PHF20 PHF5A PI4K2A PI4KA PIEZO1 PINX1 PITHD1 PITPNA PITPNM2 PLA2G6
PLAGL1 PLAGL2 PLBD2 PLCG1 PLD6 PLEK2 PLEKHB2 PLSCR3 PLXNA3 PLXNB2 POFUT1 POGK POLD2 POLE POLR1A POLR1H POLR2A POLR3B POLR3C POLR3D POMT2 PPFIBP1 PPM1F PPP1R12C PPP1R13B
PPP1R3B PPP2R2A PPP6R2 PPRC1 PPY PRDM4 PRKAB2 PRKCQ PRKD2 PRMT5 PROSER3 PRPF40B PRPF8 PRR14L PRRC2C PSAT1 PSD3 PSEN1 PSMD5 PSMG3 PSPH PTCHD1 PTGER2 PTK7 PTPRA
PTPRM PTPRZ1 PUS10 PXMP2 PYGL R3HCC1 R3HDM2 RAB5B RABEP1 RABL2B RAD52 RAD54L RAD54L2 RALGAPA1 RAMP2 RAN RANGAP1 RBBP7 RBFOX2 RBM10 RBM25 RBM8A RBSN RCOR1 RDH11
REEP4 RHBDF2 RHNO1 RIMKLB RIN3 RIOK2 RNASEH1 RNF115 RNF167 RNF31 RNF34 RNF41 ROBO1 RPAIN RPL11 RPL22L1 RPL26 RPL3 RPL36A RPL41 RPL5 RPL6 RPLP0 RPS12 RPS15A
RPS18 RPS24 RPS26 RPS29 RPS4X RPS6KL1 RPS8 RSAD1 RSRC2 RSRP1 RTCB RTL10 RXRB RXYLT1 SACK1H SALL2 SARAF SARS1 SAT2 SCARF2 SCIN SCO1 SDHA SEL1L SEMA7A
SENP3 SENP8 SEPTIN8 SESN2 SETD1B SFRP1 SFT2D2 SGCD SGSM2 SGSM3 SHC2 SHISA2 SHMT1 SHMT2 SHPK SLC12A7 SLC16A9 SLC25A3 SLC25A37 SLC2A11 SLC30A1 SLC38A2 SLC39A14 SLC43A2 SLC47A1
SLC5A3 SLC6A4 SLC6A8 SLC6A9 SLC7A1 SLC7A11 SLC7A5 SLC9A1 SLFN5 SMARCD1 SMC1A SMG6 SMYD4 SNAPIN SNRNP35 SNRPD3 SORBS3 SOX11 SPAG7 SPARC SPATA7 SPECC1L SPON1 SPPL2B SPRING1
SPTAN1 SPTLC2 SRD5A1 SRD5A3 SRSF5 SRSF6 SSH1 ST3GAL3 STAT2 STC1 STC2 STING1 STMN3 STOML1 STRADA STX16 STX8 SULF2 SULT1A1 SULT1A3 SULT4A1 SUMF2 SUPT16H SUPT6H SUSD5
SYNM TAB1 TAF1 TAF15 TAFAZZIN TARS2 TARS3 TAX1BP3 TBC1D16 TBC1D2B TCHP TECPR2 TELO2 TENM3 TENM4 TEX14 TFIP11 THG1L THNSL1 THRAP3 THSD4 TICRR TIMELESS TIMM22 TIMM9
TK2 TMBIM6 TMED10 TMED4 TMED8 TMEM106C TMEM132B TMEM181 TMEM231 TMEM254 TMEM267 TMSB4X TNFRSF10B TNKS TOM1L2 TONSL TOP3A TPCN2 TRA2B TRAF6 TRAFD1 TRAPPC14 TRHDE TRIAP1 TRIB1
TRIM28 TRIM44 TRIM66 TRIM73 TRIOBP TRIP11 TRPV1 TSC22D3 TSEN15 TSPO TSPYL2 TSR1 TSTD1 TTC19 TTC28 TTC31 TTC4 TTC5 TTC8 TTYH2 TUBGCP3 TUBGCP6 TULP3 TUSC3 TXLNA
TXLNG TXN2 TXNDC16 TXNRD2 TYW3 UBB UBE2D4 UBE3B UBR7 ULBP1 ULK1 UNC119B UNC13A UNC5B UNC5D UNG URB1 USP11 USP9X VAMP2 VPS37A VPS53 VPS54 VSIG2 VSTM4
VTI1B WARS1 WDR73 WDR75 WDR91 WNK1 XKR5 XPC XPNPEP1 XPNPEP3 XPO7 XRCC6 YARS1 YBX3 YLPM1 YPEL1 YWHAE ZBED3 ZBED6 ZBTB35 ZBTB39 ZC3H6 ZC3H7B ZCCHC12 ZFP62
ZFR ZFX ZFYVE1 ZFYVE21 ZKSCAN1 ZKSCAN8 ZNF140 ZNF141 ZNF18 ZNF19 ZNF197 ZNF24 ZNF268 ZNF283 ZNF286A ZNF287 ZNF30 ZNF324 ZNF33A ZNF354B ZNF354C ZNF445 ZNF473 ZNF532 ZNF551
ZNF569 ZNF580 ZNF596 ZNF605 ZNF606 ZNF616 ZNF619 ZNF629 ZNF664 ZNF7 ZNF70 ZNF746 ZNF772 ZNF778 ZNF839 ZNF84 ZNHIT6 ZSCAN25 ZSCAN26 ZSCAN9 ZYG11B ZZEF1

Gene list: GSE158834 1 V 3 PALMITIC ACID HUMAN
Study: GSE158834
